Gene list: HD-specific Set Of Genes (Cluster 1) PMID28499347
Species: Homo sapiens
Database: Enrichr library HDSigDB Human 2021
Study: PMID:28499347
Set type: gene signatures collected for Huntington's disease research
Resource: https://www.hdinhd.org/

Genes (829):
ABCB6, ABHD1, ABHD12, ABHD14A, ABHD4, ABLIM1, ABRA, ABRAXAS1, ABTB1, ACAA2, ACAD8, ACADVL, ACOT1, ACOT13, ACOT2, ACOT4, ACSF3, ACSM1, ACY3, ADAP1, ADAT1, ADPRM, AFG2B, AGRP, AHSP,
AIG1, AJUBA, AKAP14, AKAP8L, AKR1A1, AKR1B10, AKR1B15, AKR7A2, AKR7A3, AKR7L, ALAD, ALG11, ALG14, ALPK1, AMOTL2, ANGPT2, ANGPTL4, ANKRD13D, ANKS3, ANO3, ANXA7, AOPEP, AP1AR, APLP2, APRT,
AQP11, ARAF, ARHGAP8, ARHGEF10, ARMCX5-GPRASP2, ARMCX6, ARRDC1, ASAH1, ATAT1, ATF6B, ATL1, ATOH8, ATP2B3, ATP6V1E1, ATP6V1G1, ATPSCKMT, ATRN, AUH, B4GALT3, BAG4, BBS9, BCAM, BDH2, BEND6, BET1L,
BICC1, BICDL1, BTBD6, C1QTNF1, C1QTNF2, C1R, CADM2, CALML4, CAPN3, CASP6, CAT, CAV3, CC2D2A, CCDC122, CCDC159, CCDC174, CCDC28A, CCDC77, CCDC91, CCDC97, CCSER1, CD276, CD300LB, CD59, CD74,
CD81, CDAN1, CDH2, CDKL1, CDKN1C, CELA1, CEP250, CEP63, CEP78, CFAP69, CFD, CHCHD2, CHCHD2P9, CHCHD6, CHPF2, CHPT1, CHST14, CIBAR2, CIMAP2, CITED2, CITED4, CKM, CLCC1, CLCF1, CLCNKA,
CLCNKB, CLK1, CLK4, CLSTN1, CLU, CMAS, CNDP1, CNKSR1, COASY, COL2A1, COL4A1, COQ5, COQ8A, COQ9, CPLANE1, CPQ, CREB3, CREG1, CRYAB, CRYBB2, CRYL1, CRYM, CSAD, CSRP3, CSTB,
CTNNAL1, CTRB1, CTRB2, CTSB, CTSD, CTSL, CTSV, CXCL10, CXCL11, CXCL16, CYB5R3, CYP4F11, CYP4F12, CYP4F2, CYP4F3, CYREN, DAP, DCTD, DEAF1, DECR1, DELE1, DENND2B, DHRS1, DHRS11, DIPK1A,
DLL4, DLX3, DNAAF4, DNAJA3, DNM3, DOLK, DPEP2, DPEP3, DPH1, DPP7, DPPA4, DQX1, DRC4, DTD2, DVL3, DYNC2I1, DYNC2LI1, ECE2, ECH1, ECI1, ECI2, EDA2R, EEF2KMT, EEPD1, EFEMP2,
EIF4A2, ELK1, ELP6, EMC4, EMC9, ENO3, ENOPH1, EOLA1, EOLA2, EPDR1, EPHX1, EPHX2, ERLEC1, ERO1B, EXO5, EXT2, FAHD2A, FAHD2B, FAM117B, FAM13A, FAM13B, FAM161A, FAM184A, FAM219A, FAM219B,
FAM3A, FAM3C, FAM86B1, FAM86B2, FAM89B, FANCF, FARS2, FAS, FASTK, FBP2, FBXL20, FBXL4, FBXO6, FBXO8, FBXO9, FGF16, FGF21, FIG4, FILIP1L, FITM1, FKBP14, FKBP7, FLNA, FLRT3, FSTL3,
FTH1P19, FTHL17, FTL, FUCA2, FUZ, FXN, FZD2, GAA, GABARAPL1, GABARAPL3, GADD45A, GALM, GALNT11, GAMT, GAS1, GATAD1, GDF5, GGH, GHITM, GIP, GM2A, GMPR, GNB3, GOLIM4, GOLM1,
GPHRA, GPHRB, GPLD1, GPR137B, GPR146, GPR160, GPRASP1, GPRASP2, GPX1, GPX8, GRK6, GRWD1, GSAP, GSTA1, GSTA2, GSTA3, GSTA5, GSTM1, GSTM5, GSTT1, GSTT2, GSTT2B, GYG1, HABP4, HACD1,
HACE1, HADH, HAPLN2, HCST, HDAC11, HELQ, HENMT1, HIBADH, HIBCH, HMCES, HMGCLL1, HMGCS2, HOGA1, HOXD4, HPGD, HRH3, HSDL2, HSF4, HSPB8, HTATIP2, HTRA2, HTRA4, HUS1, HYAL1, IAH1,
IFFO1, IFI44L, IFITM1, IFITM2, IFITM3, IFT122, IFT80, IGF1R, IGFBP6, IGFN1, IL15RA, IL1RAP, INKA2, INPP1, INPP5J, INSL6, INSYN1, IQCB1, IQCJ-SCHIP1, IRAK1, IRAK2, IRF3, IRF7, ISG20, ITFG2,
ITM2B, ITSN2, IZUMO4, JAM3, JOSD2, KANSL2, KASH5, KCNH6, KCNIP3, KCTD13, KEAP1, KIF7, KIFC2, KIFC3, KLF11, KLHDC8B, KLHL35, KRCC1, KRIT1, KRTCAP3, L3HYPDH, LAMB1, LANCL1, LARGE2, LCN12,
LDHB, LETM2, LIPT2, LMLN, LPXN, LRFN4, LRFN5, LRP6, LRPAP1, LRRC14, LRRC41, LRRC52, LRRC75B, LRSAM1, LUC7L, LZTFL1, M1AP, MAB21L4, MACROD1, MAP3K4, MAPDA, MAPRE3, MARCHF3, MAST2, MAT2B,
MAU2, MBIP, MBTPS1, MCCC2, MCUB, MDM2, MEGF9, METAP1D, MFGE8, MGAT2, MGMT, MGST1, MICAL2, MICALL2, MIOS, MIPOL1, MLYCD, MMAB, MMP24, MOCOS, MOGAT2, MORN2, MOV10, MPND, MPV17,
MRM1, MRPL51, MSRA, MSS51, MT3, MTERF4, MTREX, MTURN, MTUS2, MUS81, MUSTN1, MX1, MX2, MYBPC2, MYL9, NAA20, NAA35, NACC2, NAPA, NAT14, NDUFB10, NDUFV3, NEK1, NEO1, NEURL2,
NEXN, NGLY1, NHLRC1, NIBAN1, NIBAN3, NID2, NINL, NIT1, NIT2, NMRK1, NNMT, NOB1, NOD1, NOL3, NOMO1, NOMO2, NOMO3, NPC2, NPPB, NQO1, NRBP2, NRN1L, NSFL1C, NSMAF, NT5C,
NTN3, NTSR2, NUDT18, NUDT6, NUDT8, NUP210, NUP37, NXN, OASL, OBP2A, OBP2B, OGG1, OLFM2, OLFML3, ORAI3, ORMDL2, OSBPL5, OSGEPL1, OSGIN1, P3H3, PACC1, PAH, PANK2, PANX2, PAOX,
PAQR4, PARL, PARP16, PARP8, PATJ, PBX4, PCDHB11, PCDHB12, PCLO, PCOLCE, PCOLCE2, PCP4, PDE4DIP, PDF, PDGFC, PDHB, PDLIM4, PDZD11, PEX10, PEX11A, PEX5L, PGAP4, PHF1, PHLDA2, PHLDA3,
PHLPP1, PIGT, PIGV, PIK3C2G, PINK1, PINLYP, PIR, PKD2, PLA2G2C, PLAAT3, PLBD2, PLEKHA5, PLEKHH3, PLIN5, PLN, PLPP1, PLPP3, PMM1, PNCK, POGLUT3, POLR1A, POLR3GL, POLR3K, PPCS, PPM1J,
PRAG1, PRDM2, PRDX2, PRDX5, PRKCG, PRKCH, PRKN, PROCA1, PROCR, PRPSAP2, PSMB9, PSMD5, PSTK, PTDSS2, PTN, PTPN21, PTPRA, PXMP4, PYROXD2, RAB11FIP2, RAB20, RAB24, RAB3D, RAB3IL1, RABAC1,
RABGAP1L, RAD52, RADIL, RAPSN, RASL11A, RASSF6, RBFOX3, RBM4, RCE1, REC8, RERG, RETSAT, REXO2, RFESD, RFT1, RGS11, RGS13, RHBDL1, RHOV, RIT1, RNF207, RPS6KA5, RPUSD3, RPUSD4, RRAGD,
RSBN1L, RSRP1, RUSF1, S100A10, S100A16, SARM1, SAT2, SBDS, SCG5, SCGB1C1, SCGB1C2, SCHIP1, SDC2, SDHAF2, SDHAF4, SDR39U1, SELENOS, SEPTIN10, SERPINB6, SERPINF1, SERPINI1, SESN3, SETMAR, SFXN3, SFXN4,
SFXN5, SGCE, SGK1, SH3BGR, SH3BGRL, SH3KBP1, SH3TC1, SH3YL1, SHOX2, SIL1, SIRT3, SIRT4, SKIDA1, SLC11A1, SLC25A11, SLC25A23, SLC25A26, SLC25A4, SLC25A42, SLC26A11, SLC27A1, SLC27A3, SLC2A4, SLC30A1, SLC33A2,
SLC35D2, SLC39A3, SLC43A1, SLC48A1, SLC49A4, SLC50A1, SLC5A5, SLC66A1, SLC67A1, SLC7A4, SLC9A2, SLC9B1, SLIT2, SMAD9, SMARCD3, SMIM14, SMPD1, SNAI2, SNCA, SNCG, SNRNP48, SNX15, SNX17, SNX20, SNX32,
SNX33, SOD1, SOD2, SORD, SORL1, SPACA6, SPAG1, SPARC, SPATS2L, SPIDR, SPINT2, SPNS1, SQOR, SQSTM1, SSC4D, SSPN, ST7, STAMBPL1, STARD3NL, STIM2, STK33, STK38L, STON2, STOX1, STRADA,
STYXL1, SUCLG2, SULT1A1, SULT1A2, SULT1A3, SULT1A4, SUMF2, SUSD2, SUSD4, SYN1, SYN2, SYTL1, TAAR1, TANGO2, TAP1, TAPBPL, TARBP2, TAX1BP1, TAX1BP3, TBC1D25, TBC1D2B, TBC1D8, TCEA2, TCEA3, TCEAL3,
TCEAL5, TCTA, TEKT4, TESMIN, TEX19, TGIF1, THNSL2, TIA1, TIMP2, TINAGL1, TIPE1, TIPE2, TLCD4, TLR4, TMCC2, TMED3, TMEM102, TMEM132A, TMEM134, TMEM143, TMEM175, TMEM176A, TMEM176B, TMEM179, TMEM179B,
TMEM184A, TMEM205, TMEM218, TMEM220, TMEM223, TMEM231, TMEM243, TMEM25, TMEM37, TMEM54, TMEM62, TMEM63C, TMEM86A, TMEM88, TMOD4, TNFSF15, TNNC2, TOX, TP53INP1, TPM2, TRAPPC6A, TRIM3, TRIM37, TRIM54, TRIQK,
TSKU, TST, TTC21A, TTLL9, TYW3, UAP1L1, UBA7, UBD, UBLCP1, UBOX5, UBXN4, UBXN8, ULK2, UNC50, UNC80, UROS, USP18, USP41P, VNN1, VPS11, VPS26B, WASHC2A, WASHC2C, WBP1, WDR41,
WDR45, WFDC1, WIF1, WLS, WNT10B, WNT6, WTIP, XPC, YIPF2, YJEFN3, YPEL3, ZBED5, ZC3H8, ZCCHC2, ZDHHC1, ZDHHC22, ZFAND2A, ZFPM2, ZKSCAN3, ZKSCAN4, ZNF451, ZNF639, ZNF689, ZNF692, ZNF76,
ZNRD2, ZSWIM4, ZXDC, ZYX
